BRD-A15530910_-666_A549_24.0_h_10.0_um
Homo sapiens, Harmonizome dataset LINCS L1000 CMAP Signatures of Differentially Expressed Genes for Small Molecules

Set type: small molecule perturbation
Association: gene-small molecule associations by differential expression of gene following small molecule perturbation
Measurement: gene expression by L1000 assay

Increased expression (52):
- ACAT2 (acetyl-CoA acetyltransferase 2)
- ACSL3 (acyl-CoA synthetase long chain family member 3)
- AHNAK2 (AHNAK nucleoprotein 2)
- ALDOC (aldolase, fructose-bisphosphate C)
- BHLHE41 (basic helix-loop-helix family member e41)
- C14orf132 (chromosome 14 open reading frame 132)
- CA2 (carbonic anhydrase 2)
- COL11A1 (collagen type XI alpha 1 chain)
- COL8A2 (collagen type VIII alpha 2 chain)
- CYP51A1 (cytochrome P450 family 51 subfamily A member 1)
- DBI (diazepam binding inhibitor, acyl-CoA binding protein)
- DHCR24 (24-dehydrocholesterol reductase)
- DHCR7 (7-dehydrocholesterol reductase)
- ELOVL6 (ELOVL fatty acid elongase 6)
- EPHA3 (EPH receptor A3)
- FABP7 (fatty acid binding protein 7)
- FADS1 (fatty acid desaturase 1)
- FADS2 (fatty acid desaturase 2)
- FDFT1 (farnesyl-diphosphate farnesyltransferase 1)
- FDPS (farnesyl diphosphate synthase)
- GNAS (GNAS complex locus)
- GPX2 (glutathione peroxidase 2)
- HMGCS1 (3-hydroxy-3-methylglutaryl-CoA synthase 1)
- HOXA5 (homeobox A5)
- IDH1 (isocitrate dehydrogenase (NADP(+)) 1)
- IDI1 (isopentenyl-diphosphate delta isomerase 1)
- INSIG1 (insulin induced gene 1)
- IRS2 (insulin receptor substrate 2)
- KCNK1 (potassium two pore domain channel subfamily K member 1)
- LDLR (low density lipoprotein receptor)
- LOX (lysyl oxidase)
- LSS (lanosterol synthase)
- MAOA (monoamine oxidase A)
- MDK (midkine)
- ME1 (malic enzyme 1)
- MEIS1 (Meis homeobox 1)
- MSMO1 (methylsterol monooxygenase 1)
- NSDHL (NAD(P) dependent 3-beta-hydroxysteroid dehydrogenase NSDHL)
- PBX3 (PBX homeobox 3)
- PGD (phosphogluconate dehydrogenase)
- PIR (pirin)
- PPM1H (protein phosphatase, Mg2+/Mn2+ dependent 1H)
- PRKAR2B (protein kinase cAMP-dependent type II regulatory subunit beta)
- PRUNE2 (prune homolog 2 with BCH domain)
- QPRT (quinolinate phosphoribosyltransferase)
- REG1A (regenerating family member 1 alpha)
- RNF128 (ring finger protein 128)
- SCD (stearoyl-CoA desaturase)
- SLC12A2 (solute carrier family 12 member 2)
- SLC4A4 (solute carrier family 4 member 4)
- SQLE (squalene epoxidase)
- TNNT1 (troponin T1, slow skeletal type)

Decreased expression (28):
- PHLDA1 (pleckstrin homology like domain family A member 1)
- ADM (adrenomedullin)
- CCN1 (cellular communication network factor 1)
- TSPAN7 (tetraspanin 7)
- CD44 (CD44 molecule (IN blood group))
- VTCN1 (V-set domain containing T cell activation inhibitor 1)
- ESR1 (estrogen receptor 1)
- 1060P11.3
- UFM1 (ubiquitin fold modifier 1)
- CETN3 (centrin 3)
- FOSL1 (FOS like 1, AP-1 transcription factor subunit)
- NIBAN1 (niban apoptosis regulator 1)
- KRT15 (keratin 15)
- CD48 (CD48 molecule)
- EFEMP1 (EGF-like fibulin extracellular matrix protein 1)
- NRP1 (neuropilin 1)
- MT1E (metallothionein 1E)
- RAB25 (RAB25, member RAS oncogene family)
- EGFR (epidermal growth factor receptor)
- ANK3 (ankyrin 3)
- ENPP2 (ectonucleotide pyrophosphatase/phosphodiesterase 2)
- VCAN (versican)
- STC2 (stanniocalcin 2)
- IGFBP7 (insulin like growth factor binding protein 7)
- TACSTD2 (tumor associated calcium signal transducer 2)
- SFN (stratifin)
- GLIPR1 (GLI pathogenesis related 1)
- TOR1A (torsin family 1 member A)
